Organism: Homo sapiens
Source: Harmonizome dataset LINCS L1000 CMAP CRISPR Knockout Consensus Signatures
Set type: gene perturbation
Association: gene-gene associations by differential expression of gene A following perturbation of gene B
Measurement: gene expression by L1000 assay

Increased expression (249):
SELENOP, HNMT, ESR1, EPS8, ARID4B, SYT1, SLC30A1, CADM1, AMIGO2, AGR2, TGFBI, APOA1, AIM2, SERPINF1, EPHB2, MX1, SDC2, ACSL5, C4BPA, HP, ELP1, NID1, IRS1, HPGD, APLP2,
CD55, RAPGEF2, FOXO1, IL13RA2, BAG2, PPP2R5E, TSC22D1, AP1S2, MET, NNT, CNPY3, CTSZ, BRD4, SLC20A1, MAN2A1, SLC38A1, KYNU, EGR3, RHOBTB3, MSX1, ETS2, F13A1, MX2, UBE4A, TBL1X,
TNC, MIR22HG, JMJD1C, SUN1, MYO1B, EIF4G1, CXCL13, SEMA3C, TMED5, PLAT, IFI44L, MAPK6, ARL4A, SPEN, FUT8, GEM, GARS1, APOB, SLC19A2, FMO5, NPTN, KIAA0232, REC8, RBPMS, CSNK1A1,
DST, PANX1, BRD2, CHD4, ZFPM2, S100A9, TNFRSF21, REXO2, ADAM10, TNFRSF12A, CHGB, HSPH1, GBP2, CD200, ZBTB38, ACSL1, APOC3, ARID5B, LRRFIP1, KMT5B, RNPS1, LGALS3BP, TMEM106B, ARHGEF12, RUBCNL,
FILIP1L, RTN4, XAF1, LMNA, CFI, ZNF281, CHD1, PTK2, PANK3, GRB2, SPAG9, ALB, CHORDC1, COL14A1, TPBG, TNFRSF10B, USP7, PRRC2C, PMAIP1, MLLT11, MOCOS, SERPINB8, LUC7L3, STK26, SAMHD1,
GLIPR1, ZNF12, ELOVL5, CELF1, SCPEP1, SLC39A14, CTSH, STAG2, MTUS1, SC5D, GABRE, DPYD, RPS6KB1, PRSS23, SERPIND1, CBX1, PEG3, STEAP3, ATF3, DCBLD2, RESF1, CTH, KIF14, TBC1D9, REG3A,
SPINK1, AKAP13, APOH, LEF1, ERBIN, DUSP5, NAMPT, LRP8, MARCHF6, RIMS3, PMEPA1, PLS3, PRKAR1A, C3, CCL20, TENT5A, RBM7, PARP4, DCUN1D4, USP32P2, EPS15, SERPING1, GAS7, TTR, TCF4,
LHFPL2, GOLIM4, CHI3L1, GPRC5A, GSN, SELENBP1, PDPK1, FUCA1, GSDME, DUSP10, FGG, TBC1D9B, EIF5B, GSR, FAM3C, ASS1, TENM3, FNDC3A, PCOLCE, CP, ITPR3, PTPN2, ENAH, WSB1, WT1,
ARHGAP17, KLF9, GAB2, YME1L1, RPS6KA3, HELZ, SATB2, CPB2, CHI3L2, SHOX2, PHACTR2, EGFR, NEDD4, UBE2D1, ATP2B1, LAPTM4B, SLC35D1, LSS, CYP2B6, ANKRD10, MYC, SETD1B, NEAT1, GLRX, THOC2,
RDX, CD163, AREG, NPC1, SIK3, DDX3X, CORO1C, ELF1, CNIH4, NCOA3, YAP1, SRSF10, DEFA5, DDR2, SRSF1, GALNT2, WTAP, INSL3, RBMS1, PNOC, TRIM37, BST2, POU2AF1, DYNC1LI2

Decreased expression (250):
SLC4A4, MSMB, AQP3, KCNJ16, CA2, HOPX, KRT5, BBOX1, LTF, LGALS1, CRYAB, LYZ, S100P, BGN, BHLHE41, RFNG, KRT14, CSTA, CLIC3, NUSAP1, PHLDA1, SLC6A8, SRGN, FABP7, POSTN,
RGS1, ADIRF, SPINT2, SERPINE2, MT1X, PCNA, MNAT1, COXFA4L2, DCXR, TKTL1, STEAP1, RNF167, TRIM29, MYBL1, WFDC1, TSPAN1, AGTR1, SLC3A1, CXCL12, CLC, POLE3, H1-10, KRT13, TOR1A, PRPF4,
SLC44A4, TARP, KAZN, FAM107A, FGFR3, VIM, FERMT1, RGCC, NANS, PNMA2, STK10, SLC17A3, PAPSS2, UBE2E3, SPARC, BSPRY, CBR3, DAB2, IMPACT, PDZK1, IL17RB, ENG, CCL5, ALDH1A1, NMRK1,
FHL1, GSTP1, DCK, TBC1D31, XYLT1, NUP93, MT1H, FOXC1, TAPBP, EIF5A, EPCAM, IGFBP2, ARHGAP29, CD52, POMZP3, LAPTM5, MUC5AC, RRBP1, JAG1, TMEM100, GPX4, MXRA7, CLEC11A, SKIC8, CRISP3,
KRT17, MT1HL1, BICC1, CACNA1A, TPM2, ACSM3, IRF6, TSPO, PDE4B, COL3A1, FMO1, CYBA, NKG7, CAMK2N1, ARMCX2, BCR, NDN, CLIP2, CYTL1, ESM1, SLC1A1, CALML3, SERPINB6, PRUNE2, PADI2,
BMP6, GPX1, NTRK2, TMT1A, DIPK1A, SPINT1, ITGAE, WNT5B, AKAP12, GBA3, CST7, TMEM254, CLDN10, MT1G, LIMCH1, EEF1D, FZD1, MRPL40, SERPINB5, TGFA, ADD3, ABLIM1, SMCO4, NPR3, ZNF185,
ICAM2, MME, ACP3, IL2RG, CYB561, MBOAT7, ALDH5A1, SDC1, PPP2R3C, SPOCK2, KLK3, MT1F, DUOX1, SRI, PKP1, KLK11, MAL, RFC2, RAB31, MARCKS, TYROBP, KLK2, SNRPD3, F8, FZD4,
AKR7A3, SLC22A4, GREM1, P3H2, MCM4, NBL1, RARRES1, RBM34, ERG, PRKD1, VTCN1, DOK5, NFU1, NKX3-1, ECM1, MSN, KRT15, MT2A, LUM, CPE, GUCY2C, ARL3, GNLY, MSLN, CDH1,
PDZD8, BEX4, SRR, CLDN7, NME5, CX3CL1, SLC24A3, COX16, EHD3, IL15, SGK1, BANF1, COG7, AP3M2, KLK12, NOL3, APOLD1, MGLL, IMPA2, RUVBL1, ANOS1, CRIP1, CTSW, PPDPF, STOML2,
EXT1, FASN, SPATA7, MRPS16, CCDC198, TMEM38B, SH3BGRL3, ZMIZ1, C1orf54, MKKS, PPBP, CCDC85B, PPP2R3A, CUEDC2, GFUS, SLC25A11, SPOCK1, CREB3L1, PTPRN2, CIB1, CALR, SNRPD2, PEX10, BRINP3, SDC4

Gene set: CALCR
calcitonin receptor. This gene encodes a high affinity receptor for the peptide hormone calcitonin and belongs to a subfamily of seven transmembrane-spanning G protein-coupled receptors. The encoded protein is involved in maintaining calcium homeostasis and in regulating osteoclast-mediated bone resorption. Polymorphisms in this gene have been associated with variations in bone mineral density and onset of osteoporosis. Alternate splicing results in multiple transcript variants. [provided by RefSeq, Sep 2009] (NCBI Entrez Gene Database, 799)
Link: https://ncbi.nlm.nih.gov/gene/799
